Organism: Homo sapiens
Source: Harmonizome dataset Tahoe Therapeutics Tahoe 100M Perturbation Atlas
Set type: drug perturbation
Association: gene-drug perturbation associations by differential expression of gene following drug perturbation
Measurement: gene expression by RNA-seq

Increased expression (100):
AKAP12, SPTBN1, CRIM1, SMAD3, MYH9, PLEC, KYNU, AHNAK, PABPC1, TM4SF1, PLOD2, STC1, TNIP1, ARHGAP26, FAM107B, PPP1R15A, EEF2, PITPNC1, RPL4, ABTB2, AHNAK2, DYNC1H1, ERRFI1, CEMIP, SOD2,
ACTN4, TRIO, SFTPA2, YWHAE, SPTAN1, ELL2, IGF1R, HIVEP2, HSP90AB1, HSPA8, APP, NAP1L1, TBC1D8, MYO10, MAP4K4, EXT1, ATP2B1, HNRNPA2B1, NONO, THSD4, GRAMD1B, EZR, STAT1, NPM1, LAMC1,
AGO2, HNRNPA1, ACTG1, NCOA7, SEMA4B, WWOX, PALM2AKAP2, CXCL5, RNF213, SHB, KDM3A, EIF4A1, FMNL2, RHCG, BMAL2, HSPA5, ALCAM, UBASH3B, CSGALNACT1, SEPTIN9, PTGS2, NEDD4, BMP6, ASPH, FAT1,
FNDC3B, ITGA2, HSPD1, ANGPTL4, ITPRID2, EREG, FLNB, UBR4, TMSB4X, MICAL2, KRT18, DDX5, EEF1A1, SQSTM1, LMO7, DSCAM, LMNA, PAQR5, LOC112694756, MYO1E, PRKDC, RIGI, USP9X, RPL3, YWHAZ

Decreased expression (100):
IGFBP3, FTH1, NDRG1, IGFBP4, TMSB10, SERPINE1, HMGA1, PDE4D, EFNA5, MYADM, POTEF, AUTS2, PFN1, GAPDH, ZFP36L1, EHBP1, GPRC5A, LAMA5, UACA, EGFR, AKR1C2, MAP1B, EGR1, ZBTB20, VIM,
ZCCHC7, MT2A, PCBP2, P4HB, GPC6, RPS19, RPL28, VCL, ANXA4, RPL37A, TNS3, IGSF11, ZFP36, MAML3, ABTB3, GBE1, LTBP4, PTPN12, C1D, MUC5AC, SLC7A5, ATRX, S100A11, SLCO1B3, TCF12,
RBCK1, PKM, AKT3, IGFBP1, RPS29, AKAP9, RIN2, AGRN, GGNBP2, WASF2, THOC2, RBM25, TMEM165, PRKCA, PTK2, TAPBP, N4BP2L2, RPL35A, SLC41A2, USP47, TIMP2, CAPNS1, SOS2, PGM3, CCDC88A,
RPS13, RPLP1, KRT81, RAD51B, PLSCR1, SCFD1, COPA, COL5A2, RPLP2, TMOD3, UBE2E2, SEC24D, ENO2, GOSR1, KAT6B, RPL31, NRP1, RPL27, PIAS1, CAMK2N1, SBF2, FTL, RCOR1, CD68, ANKIB1

Gene set: Minodronic acid_A549
Minodronic acid perturbation in A549 cell line (Tahoe Therapeutics)
